Organism: Homo sapiens
Source: Enrichr library LINCS L1000 Chem Pert
Set type: genes differentially expressed after treatment with a drug or compound
Resource: https://clue.io/

Up-regulated or higher (17):
ITPR1, ADAMTS8, PSORS1C2, NPM1, HTR5A, LMO4, PATJ, ITGB5, KDM4A, CCND2, KIF22, BBIP1, EI24, GINS3, IFNGR1, NPRL3, SOS2

Down-regulated or lower (46):
AASDHPPT, ABCD1, ADI1, ALDH4A1, AMD1, ANXA11, ARNT2, ASF1A, ASH1L, C19orf53, C6orf62, CALR, CASP2, CCDC33, CEP57, CES3, CNOT4, COASY, CPLANE1, CRYBB1, DDX27, DNAJC4, DOCK5, DOK4, DUSP3,
EGR1, EXTL1, FAM163A, GABRG2, GALR3, GOSR2, LSR, MBNL2, OPLAH, PAK4, PIN1, PLXND1, QTMAN, RAI14, RBM15B, RRP8, SMARCA4, STK25, TPD52L2, UBE3B, YJU2

Set: CPC014 VCAP 24H-BRD-K50140147-10.0
